Organism: Homo sapiens
Source: Harmonizome dataset CMAP Signatures of Differentially Expressed Genes for Small Molecules
Set type: small molecule perturbation
Association: gene-small molecule associations by differential expression of gene following small molecule perturbation
Measurement: gene expression by microarray

Increased expression (100):
ALPK1 APBA2 ARHGAP33 ARHGEF10 BMP7 BNIP1 BRAP C1orf159 CA6 CD2BP2 CEACAM3 CFAP45 CHRNA4 CPLANE2 CREB3 DCTN5 DIP2C DOC2B DUS2 EHD1 EHMT2 ELOVL5 EPHX1 FMNL1 FSCN3
GANAB GNG3 GPR12 GPR4 HEMK1 HLA-DOA IDH3G IDI2-AS1 IFITM3 IGF2BP3 ITSN1 KCNN1 KLHL36 LENEP LILRB2 LILRB3 MAPKAPK5-AS1 MARK4 MDC1 MECP2 MET MGRN1 MINDY1 MMP19 MTF1
NBEAL2 NTRK3 OR2H2 PADI1 PBX2 PCSK7 PHF20 PIDD1 PLEKHG3 PPP1R7 PRKAR2A PRKD2 PTGDS QTRT1 RANBP17 RHBDD3 RNASE3 SAG SEC31B SETX SFTPB SHFL SLC10A2 SLC17A7 SLC4A2
SLC5A1 SLC5A5 SPPL2B STX2 SYMPK TAF1C TBC1D22A TBCD TCF7L2 TMEM63A TREX1 TSC2 TTLL4 TUBB3 U2AF2 VAMP1 VARS1 VCX2 WDR13 ZFHX4 ZFTRAF1 ZNF609 ZNF668 ZSCAN32 ZSWIM8

Decreased expression (99):
ABHD3, ACADM, ACTL6A, ADAM9, AGL, AP1AR, ATF1, ATP5PF, ATP8B1, ATXN2, AZI2, CD302, CDC73, CDKN1B, CENPQ, CEP170, CHUK, CLPX, CNIH1, CPOX, CSGALNACT2, CTNNB1, CYCS, DBF4, DCK,
DCPH1, DNAJC24, DPYD, EIF1B, EIF2AK3, FANCL, FASTKD3, FBXO5, FUBP3, GOLPH3, GPN3, HMGB2, HMGN3, IMPACT, JMJD1C, KIF20B, LOC100129361, LYRM2, MAD2L1, MAGOHB, MCTP1, MEX3C, MFF, MORC3, MRPL19,
MRPL33, MYL12B, NAA16, NAA50, NECAP1, NFE2L2, NRBF2, NUCB2, OSTM1, PCNP, PIBF1, PNRC1, PRELID3B, RACGAP1, RALA, RANBP6, RAP1A, RBL1, REV3L, RNF138, RPS14P3, RPS25, RRN3, RSL24D1, RWDD3,
SARAF, SDHAF3, SHCBP1, SMNDC1, STK39, STXBP3, SUMO4, TBPL1, TFB2M, TGS1, TM9SF2, TMEM123, TMEM267, TMEM38B, TRMT11, TTF2, UBA3, UBQLN2, UTP11, VRK2, WASF1, WDR11, ZCCHC8, ZNF217

Gene list: ethosuximide-1433
